# CPC016 A549 24H-ag 592-10.0

Organism: Homo sapiens
Source: Enrichr library LINCS L1000 Chem Pert
Set type: genes differentially expressed after treatment with a drug or compound
Resource: https://clue.io/

Up-regulated or higher (105):
- ADA (adenosine deaminase)
- ADAM28 (ADAM metallopeptidase domain 28)
- ADCY2 (adenylate cyclase 2)
- AHR (aryl hydrocarbon receptor)
- AKR1A1 (aldo-keto reductase family 1 member A1)
- AKR1B1 (aldo-keto reductase family 1 member B)
- ALG12 (ALG12 alpha-1,6-mannosyltransferase)
- ANKRD17 (ankyrin repeat domain 17)
- ANP32A (acidic nuclear phosphoprotein 32 family member A)
- APOBR (apolipoprotein B receptor)
- ARID5A (AT-rich interaction domain 5A)
- ASRGL1 (asparaginase and isoaspartyl peptidase 1)
- ATG14 (autophagy related 14)
- ATP1A1 (ATPase Na+/K+ transporting subunit alpha 1)
- ATP2B1 (ATPase plasma membrane Ca2+ transporting 1)
- ATP6V0C (ATPase H+ transporting V0 subunit c)
- BAP1 (BRCA1 associated deubiquitinase 1)
- BEX4 (brain expressed X-linked 4)
- BMP7 (bone morphogenetic protein 7)
- C5 (complement C5)
- CA4 (carbonic anhydrase 4)
- CACNA2D3 (calcium voltage-gated channel auxiliary subunit alpha2delta 3)
- CALU (calumenin)
- CASP1 (caspase 1)
- CCL25 (C-C motif chemokine ligand 25)
- CDC14A (cell division cycle 14A)
- CDC40 (cell division cycle 40)
- CDH3 (cadherin 3)
- CDHR1 (cadherin related family member 1)
- CEP72 (centrosomal protein 72)
- CHRNA9 (cholinergic receptor nicotinic alpha 9 subunit)
- CMAS (cytidine monophosphate N-acetylneuraminic acid synthetase)
- CPA2 (carboxypeptidase A2)
- CRBN (cereblon)
- CREB1 (cAMP responsive element binding protein 1)
- CREBBP (CREB binding lysine acetyltransferase)
- CSN1S1 (casein alpha s1)
- CTBP2 (C-terminal binding protein 2)
- CTSB (cathepsin B)
- CYP2R1 (cytochrome P450 family 2 subfamily R member 1)
- CYP4A11 (cytochrome P450 family 4 subfamily A member 11)
- DCAF10 (DDB1 and CUL4 associated factor 10)
- DDB1 (damage specific DNA binding protein 1)
- DDX31 (DEAD-box helicase 31)
- DEFB1 (defensin beta 1)
- EIF1AX (eukaryotic translation initiation factor 1A X-linked)
- EIF6 (eukaryotic translation initiation factor 6)
- EN2 (engrailed homeobox 2)
- EPN2 (epsin 2)
- ERLIN1 (ER lipid raft associated 1)
- EXT1 (exostosin glycosyltransferase 1)
- FAM107A (family with sequence similarity 107 member A)
- FBXL12 (F-box and leucine rich repeat protein 12)
- FOXG1 (forkhead box G1)
- FOXRED2 (FAD dependent oxidoreductase domain containing 2)
- FSCN1 (fascin actin-bundling protein 1)
- FYN (FYN proto-oncogene, Src family tyrosine kinase)
- GABRA3 (gamma-aminobutyric acid type A receptor subunit alpha3)
- GPC4 (glypican 4)
- GPHN (gephyrin)
- GRM5 (glutamate metabotropic receptor 5)
- GTF3A (general transcription factor IIIA)
- HDAC6 (histone deacetylase 6)
- HDC (histidine decarboxylase)
- HNRNPAB (heterogeneous nuclear ribonucleoprotein A/B)
- HOXB8 (homeobox B8)
- HSD17B11 (hydroxysteroid 17-beta dehydrogenase 11)
- HTR3A (5-hydroxytryptamine receptor 3A)
- IFT122 (intraflagellar transport 122)
- INF2 (inverted formin 2)
- INSL3 (insulin like 3)
- JPT2 (Jupiter microtubule associated homolog 2)
- JUN (Jun proto-oncogene, AP-1 transcription factor subunit)
- KBTBD2 (kelch repeat and BTB domain containing 2)
- KCNA2 (potassium voltage-gated channel subfamily A member 2)
- KCNN1 (potassium calcium-activated channel subfamily N member 1)
- KDM4B (lysine demethylase 4B)
- KIF2C (kinesin family member 2C)
- LSM14A (LSM14A mRNA processing body assembly factor)
- MLEC (malectin)
- MNAT1 (MNAT1 component of CDK activating kinase)
- NEU2 (neuraminidase 2)
- NOX4 (NADPH oxidase 4)
- NPAS1 (neuronal PAS domain protein 1)
- NPC1 (NPC intracellular cholesterol transporter 1)
- NPFFR1 (neuropeptide FF receptor 1)
- NR3C1 (nuclear receptor subfamily 3 group C member 1)
- NR3C2 (nuclear receptor subfamily 3 group C member 2)
- OR2B2 (olfactory receptor family 2 subfamily B member 2)
- PKP3 (plakophilin 3)
- PLCE1 (phospholipase C epsilon 1)
- POLE2 (DNA polymerase epsilon 2, accessory subunit)
- SGF29 (SAGA complex associated factor 29)
- SIGLEC8 (sialic acid binding Ig like lectin 8)
- SNCA (synuclein alpha)
- SPICE1 (spindle and centriole associated protein 1)
- TATDN2 (TatD DNase domain containing 2)
- TBC1D9 (TBC1 domain family member 9)
- TCERG1 (transcription elongation regulator 1)
- TERF2IP (TERF2 interacting protein)
- TRIM13 (tripartite motif containing 13)
- UBQLN2 (ubiquilin 2)
- XPNPEP2 (X-prolyl aminopeptidase 2)
- ZNF821 (zinc finger protein 821)
- ZNF839 (zinc finger protein 839)

Down-regulated or lower (86):
ABHD2, ABHD5, ACAD8, ADAM5, ADAP1, ADCK2, ADGRE3, AGBL5, AIMP1, ANXA11, APAF1, APLNR, APOE, ATP5MG, ATP6V1D, ATRX, BBIP1, BOP1, C19orf53, C6orf62, CACNA1I, CACNG2, CADM4, CAPN1, CAPN6,
CBFA2T2, CCKBR, CCL5, CCT8L2, CCZ1, CD27, CD320, CDHR5, CDK2AP1, CHERP, CRYBB1, DAG1, DAXX, DEGS1, DNAJC1, DNAJC22, DNPH1, DSG2, DTNB, EEF1D, EPHA4, ERBB2, FBXO38, FGFR1, FGFR3,
FKBP1A, FLAD1, FOLH1, GPATCH3, GTF2E2, GUCY1A2, HHIPL2, HMBS, HNF4A, HSPH1, IDH3A, IFT122, IL1R1, KAZN, KIFBP, LAGE3, LAMA3, LOC100287483, MELK, MMP1, NPR2, OXCT1, P2RY14, PAGR1, PIK3R3,
PPWD1, RBCK1, RNMT, SRC, STAT5B, TGFBR2, TJP1, TMEM50A, TOR1A, UFM1, ZC2HC1C
